# Genes Changed In Astrocytes Of HdhQ170 Vs HdhQ20 PMID32681824

Organism: Mus musculus
Source: Enrichr library HDSigDB Mouse 2021
Set type: gene signatures collected for Huntington's disease research
Resource: https://www.hdinhd.org/

Genes (578):
Aak1 Actl6b Adap1 Adcy1 Aff4 Agap1 Agtpbp1 Ahi1 Ajap1 Ak5 Akap11 Akap5 Akt3 Amer3 Ankrd34a Ankrd34c Anln Ap2b1 Apbb2 Arfgef3 Arhgap10 Arhgap21 Arhgap26 Arhgdia Arhgdib
Arl3 Arl4c Arl5b Arpp21 Asns Atl1 Atp1a3 Atp6v1g2 Atrx B3galnt1 Basp1 Bcas3 Bcat1 Bcl11a Bend4 Bend6 Birc6 Bsg Cacna1b Cacna2d1 Cacnb4 Cadps Calb1 Camk2b Camta1
Cask Cbln1 Cbx4 Ccdc177 Cd200 Cd34 Cdh18 Cdkl2 Cdkl5 Celf4 Cep170b Cfl1 Chchd10 Chl1 Chmp4b Chst15 Ciao2b Cirbp Cisd1 Clptm1 Clstn2 Cltc Clvs2 Cnih2 Cnp
Cnr1 Cntn5 Commd3 Copa Cops9 Coro1a Coro1c Cox6a1 Cox6b1 Cox7a2 Cox8a Coxfa4 Cpd Cplx1 Creg2 Csde1 Csmd3 Csrnp2 Csrnp3 Ctc1 Ctnna2 Cul1 Cyfip2 Dad1 Dclk3
Dcp2 Dcx Ddx20 Ddx3x Ddx5 Dgkg Dgki Dhx9 Dip2b Diras2 Dixdc1 Dlg1 Dlg2 Dmxl2 Dnajc27 Dnajc6 Dnm1 Dnm3 Dock10 Dock3 Dpp10 Dpysl2 Dpysl4 Dusp14 Dync1h1
Dynlrb1 Dzank1 Edil3 Eef1a2 Egr2 Elavl2 Elavl3 Elavl4 Elob Eml6 Enah Eno2 Ermn Esrrg Ets2 Faim2 Fam120c Fam169a Fam3c Fam78b Faxc Fgf14 Fndc5 Fnip1 Foxo6
Foxp4 Frrs1l Fry Gabra1 Gabra5 Gabrb2 Gabrg2 Gabrg3 Gad2 Gap43 Gapdhrt2 Garem1 Gas6 Gda Gdap1 Ghitm Gigyf2 Gjd2 Gls Glud1 Gnai1 Gnal Gng3 Gng4 Got1
Gpr6 Gprasp1 Gprasp2 Gria2 Gria4 Grin1 Grin2b Gstm2 Hapln4 Hdgfl3 Heatr5b Hectd1 Hectd4 Hecw1 Herc1 Hint1 Hipk4 Hnrnpd Homer1 Hpcal4 Hras Hrk Hs3st4 Hspa12a Hspa4
Hspd1 Hsph1 Htr5a Ica1 Ica1l Il1rapl1 Ina Ino80d Insig1 Insyn2b Itga9 Itpr1 Jcad Kcna1 Kcnab3 Kcnc2 Kcnd2 Kcng1 Kcnip4 Kcnj9 Kif1a Kif5a Kif5b Kif5c Klc1
Klf10 Klhl23 Kndc1 Krt222 Krt9 Lamp5 Lamtor1 Larp6 Ldb2 Ldb3 Lemd3 Lgi1 Lin7a Lin7b Lmo3 Lrfn5 Lrp11 Lrp1b Lrpprc Lrrc10b Lrrc8c Luzp1 Ly6h Lyrm2 Lzts3
Madd Magee1 Magi2 Map1b Map7d2 Map9 Mapk4 Mapk8ip3 Marchf1 Marcks Mast1 Mat2a Matr3 Mbd5 Mbp Mctp1 Mef2a Mef2c Mef2d Mfsd6 Micu3 Mif Mlip Mllt11 Mrps21
Mrtfb mt-Co1 mt-Cytb mt-Nd1 mt-Nd4 Mtch1 Mtf1 Mxi1 Mycbp2 Myh10 Myl6 Myo5a Myo9a Naa20 Nalcn Nap1l2 Napb Nav1 Nbea Ncdn Ncoa7 Ndn Ndrg1 Ndrg4 Ndufa11
Ndufa12 Ndufa2 Ndufa3 Ndufb10 Ndufb7 Ndufc1 Ndufs7 Ndufv3 Necab1 Nedd4 Nefh Nefl Nefm Nell2 Neurl1b Nexmif Nf1 Nmnat2 Nol8 Norad Nova2 Npy1r Nrip2 Nrsn2 Nsf
Ntng1 Nucleolin Nup155 Nyap2 Olfm3 Onecut1 Opa1 Opcml Oprl1 Osbpl6 Osbpl8 P2ry1 Pak3 Panx2 Pcbp3 Pcdhb16 Pcdhb22 Pcm1 Pde10a Pde1a Pde1b Pde1c Pde4d Pds5b Peak1
Peli3 Penk Pex5l Pgm2l1 Phlpp1 Pigm Pik3cd Pja2 Pkp4 Plcxd2 Plekha6 Plxnb3 Pmepa1 Pnma2 Polr2a Pou6f2 Ppfia2 Ppip5k1 Ppip5k2 Ppm1l Ppp1cb Ppp1r1b Prepl Prickle2 Prkacb
Prkar1b Prkar2b Prmt8 Prox1 Prpf8 Prr36 Prrg3 Prrt3 Psd3 Psma7 Psmd8 Ptchd4 Ptk2 Ptprn Ptprn2 Ptprr Pum1 Pum2 Purb Pym1 Rab15 Rab3a Rab3c Rab9b Ralgapa1
Ralyl Ranbp6 Rapgef4 Rapgef5 Rasgef1b Rasgrf1 Rbfox2 Rbfox3 Relch Reps2 Rev3l Rftn1 Rgs8 Rhov Rims1 Rit2 Rn7sk Rnf227 Rock2 Romo1 Rph3a Rprm Rps15 Rsf1 Rtn1
Rufy3 S100pbp S1pr5 Sacs Samd15 Sarm1 Sbno1 Scg2 Scn1a Scn2a Scn3b Scn4b Sdhc Sema3a Sema3e Septin3 Septin4 Setx Sez6l2 Sf3b1 Sgcz Sh3bgrl3 Sh3bp5 Sh3gl2 Sh3yl1
Shank1 Shisa7 Sik1 Skil Slc12a6 Slc22a17 Slc24a2 Slc2a13 Slc2a3 Slc45a1 Slc4a7 Slc6a15 Slc6a6 Slc6a7 Slc8a1 Slitrk1 Slitrk4 Slmap Smarca1 Smg1 Smim10l2a Smim13 Sms Snap25 Snap91
Snca Snrnp200 Sntg1 Snx13 Sorl1 Spock1 Sprn Srp14 Srp68 Srsf12 Stac2 Stau2 Stmn2 Stmn3 Stox2 Strbp Stum Stx1b Stxbp1 Stxbp5l Sult4a1 Sv2a Syn1 Syn2 Syndig1l
Syngr3 Synj1 Syp Syt1 Syt16 Syt4 Syt7 Tac1 Taf1 Tanc2 Tasor Tbc1d15 Tcaf1 Tceal5 Tcerg1 Tdrp Tenm1 Timm8b Tle1 Tmem151a Tmem178b Tmem196 Tmem278 Tmem59l Tnnt2
Tnr Tpp2 Tppp Trim2 Trim44 Trim66 Trio Tro Trrap Tspyl1 Tspyl2 Tspyl4 Ttc3 Ttll11 Ttll7 Tubb4a Tunar Txndc17 Ubc Ubl5 Ubqln2 Ubr4 Ubr5 Uchl1 Unc80
Upb1 Uqcr10 Uqcrh Usp11 Usp13 Usp22 Usp29 Usp34 Usp9x Vgf Vps13d Vsnl1 Wasf1 Wdfy3 Wdr35 Wdr37 Wdr6 Wdr7 Xpo7 Xrn1 Yod1 Ywhag Zbtb37 Zdbf2 Zdhhc2
Zdhhc21 Zfhx4 Zkscan1

Study: PMID:32681824
